CPC006 SW620 6H-ym-155-0.31
Homo sapiens, Enrichr library LINCS L1000 Chem Pert

Set type: genes differentially expressed after treatment with a drug or compound
Resource: https://clue.io/

Up-regulated or higher (129):
C1QA EIF1AX HNRNPAB PTPN21 ABCA5 JPT2 AASS PAX4 ADRA2B ARHGAP28 TM4SF1 REEP5 FAIM SRCAP NABP1 AKR1B1 BTK ATP2B1 CACNG5 ARHGAP35 PPP1R14B STUM NOTCH1 ATP6V1D TRMT5
CCHCR1 CDH3 CHD8 ATP2B3 HEBP1 NALF1 HLTF ASAP2 NOX4 CARMIL1 ATXN2L CCDC59 CA14 ASPN DNASE1L1 MLX NHLRC2 CAV2 FOXJ2 INTS3 ADRA2A BATF ICOS AP1M2 UTP14A
MYO10 DSG2 ASXL2 TMEM230 PTK2B HLA-DRA ATP11A SLC5A6 NR0B1 ADARB1 HLF AGK NR0B2 C11orf71 NAXD WSB1 CENPS HDAC6 OTUB1 UBQLN2 EPS8L1 CD44 CAPZA2 AQP1 C1QB
BAP1 ACSBG1 CPNE3 GZMA ADH5 CCR9 ATP5F1D ATG9A EMSY HIGD2A HEMK1 PCLAF CA4 LAP3 CAPN10 PLCE1 DNAI2 KBTBD2 ASRGL1 EN1 H4C4 FAM149B1 CACNG4 HIGD1B CDC40
CEP76 CCL25 SFN DUSP5 NUP214 CREB3L1 SH3BP5 GYPA URI1 CLN8 ARIH2 CDC14B ARHGAP33 LRRC14 APMAP PNMA2 ANKRA2 TNFAIP8 FAM153A AK2 ARPC2 HNF4G GPR22 CMPK1 BCLAF1
AMDHD2 CEP131 BHLHE40 BLTP1

Down-regulated or lower (35):
- NRG1 (neuregulin 1)
- EZR (ezrin)
- GALE (UDP-galactose-4-epimerase)
- ASF1A (anti-silencing function 1A histone chaperone)
- TRIB1 (tribbles pseudokinase 1)
- IL6 (interleukin 6)
- ATP8B2 (ATPase phospholipid transporting 8B2)
- BPIFA1 (BPI fold containing family A member 1)
- CASQ2 (calsequestrin 2)
- RASA1 (RAS p21 protein activator 1)
- CASP2 (caspase 2)
- CYP1A1 (cytochrome P450 family 1 subfamily A member 1)
- HROB (homologous recombination factor with OB-fold)
- GRB10 (growth factor receptor bound protein 10)
- NRIP3 (nuclear receptor interacting protein 3)
- TIMM17B (translocase of inner mitochondrial membrane 17B)
- EPRS1 (glutamyl-prolyl-tRNA synthetase 1)
- PFKL (phosphofructokinase, liver type)
- AP3S2 (adaptor related protein complex 3 subunit sigma 2)
- ADAM3A (ADAM metallopeptidase domain 3A (pseudogene))
- RAB27A (RAB27A, member RAS oncogene family)
- ERBB2 (erb-b2 receptor tyrosine kinase 2)
- DNAJB1 (DnaJ heat shock protein family (Hsp40) member B1)
- CLSTN1 (calsyntenin 1)
- AMZ2 (archaelysin family metallopeptidase 2)
- TAC1 (tachykinin precursor 1)
- KAZN (kazrin, periplakin interacting protein)
- STAT5B (signal transducer and activator of transcription 5B)
- IL12A (interleukin 12A)
- UBE2L6 (ubiquitin conjugating enzyme E2 L6)
- ATRN (attractin)
- CLIC4 (CLIC family member 4)
- NRP1 (neuropilin 1)
- WSB1 (WD repeat and SOCS box containing 1)
- COPB2 (coat protein complex I subunit beta 2)
